# iocetamic acid-3022

Organism: Homo sapiens
Source: Harmonizome dataset CMAP Signatures of Differentially Expressed Genes for Small Molecules
Set type: small molecule perturbation
Association: gene-small molecule associations by differential expression of gene following small molecule perturbation
Measurement: gene expression by microarray

Increased expression (97):
MIR22HG, ACTA2, LHPP, CYP4F11, RPL7, PMEPA1, TNFRSF17, SNX13, FARP1, ZC3H7B, DCN, CCDC88C, HDGFL3, RHO, RGS1, DDR1, GNB3, AKAP4, SIGLEC1, SCIN, MYOM1, NMT1, MICAL2, MYCN, RAP1GAP,
SLC6A20, CALD1, RNGTT, CXCL3, APPBP2, CEACAM21, SHOX2, STRN3, NBR2, OSGIN2, PPP1R1A, CNMD, ONECUT1, PCDHGA8, PDE4D, TNNT3, H4C6, CD300C, KLHL3, LIMD2, PSG11, WWTR1, WDR55, EXT1, RTL8A,
GMPR, PER1, CCSER2, H2BC4, MED27, APOA1, SEC14L4, ZBTB17, USP5, CDK2, CMAHP, TAPT1, CD7, ACE, GLRA2, GFER, CACNA1I, AIPL1, POLR2L, CPN2, MC1R, LLGL1, DEFA4, STK3, PDLIM4,
PIK3C2G, CCN6, RAPGEF1, ZNF32, TCIM, ZNF225, SERPINE1, CHMP6, LEP, FAM120C, DUSP7, PDPN, KLHL22, ADAM12, KIF1A, SLCO1B3, SERHL2, GRIA3, PPIL2, COPE, KLK5, PMS2P3

Decreased expression (100):
CNGB3, HOXB9, H3C11, KCNK12, RAB3D, CHGA, CDKL3, CYP17A1, PDE11A, GEM, POLH, VWA1, USP18, MRTFB, NXF2, ADGRB1, TPSB2, ALOX15B, SCUBE3, ANXA2P3, TMEM120B, UNC13A, RIBC2, SFRP5, PADI1,
CCDC186, ACTR8, GNG3, HDAC7, RAB33A, STATH, MAP3K14, NEUROD1, CLGN, CD79B, SKIC2, RPL23AP32, PPP4R3B, SH3GLB2, PDK4, CPTP, MAP6D1, CLCN2, IFT70A, HOXD10, SNAI1, OXCT2, PNPLA3, JPH3, SPTBN5,
NDE1, LHX2, VPREB1, CCDC71, MYH15, PARP12, RAB13, LIN7A, CROT, ZNF385D, ADAM3A, HOXA5, SRD5A2, FCER1A, ZNF484, CISH, COL9A3, NOL10, GATA4, GRPR, OCA2, HOXC10, ZNF41, BTF3P11, LEFTY2,
RALGPS2, ABCG2, CAMTA1, SLC17A2, RWDD2A, PP14571, SCRT1, PYGB, IBSP, GPR35, GABRA2, MNS1, SYCP2, BTBD18, PDGFRL, LPAR3, IFT22, YPEL1, TBX21, B4GALNT1, COPG2IT1, TNNT1, RSPH14, PDE7B, AFF4
